Gene list: CLSTN1
Organism: Homo sapiens
Source: Harmonizome dataset CM4AI KOLF21J CRISPRi Gene Perturbation Atlas
Set type: gene perturbation
Association: gene-gene perturbation associations by differential expression of gene A following perturbation of gene B
Measurement: gene expression by RNA-seq
calsyntenin 1. This gene is a member of the calsyntenin family, a subset of the cadherin superfamily. The encoded transmembrane protein, also known as alcadein-alpha, is thought to bind to kinesin-1 motors to mediate the axonal anterograde transport of certain types of vesicle. Amyloid precursor protein (APP) is trafficked via these vesicles and so this protein is being investigated to see how it might contribute to the mechanisms underlying Alzheimer's disease. Alternative splicing results in multiple transcript variants. [provided by RefSeq, Nov 2014] (NCBI Entrez Gene Database, 22883)

Increased expression (210):
MYBPHL, ZNF662, PDYN, HORMAD1, PGBDF, RASSF10, OR10A2, SH2D6, CDKN2B, DSG3, UGT1A8, FGL2, MYO7B, SLC6A4, SLC5A8, CHRND, FAM180A, SERPINA11, KLRK1, BSND, SPINK6, OLIG2, SHCBP1L, KCNMB1, B3GNT3,
AVP, RASSF6, VCX, ASGR2, ACY3, MAS1, PRR29, EVPL, MUC22, PHYHIPL, TAL2, TNIP3, HCRTR2, SLC9C2, ABCG4, PTGER3, USP50, PARP10, CELA1, SGCA, SPATA31G1, FYB1, ANGPTL8, MCHR1, ST6GALNAC1,
HBG2, FOXN4, SLC2A5, TMPRSS6, PAPOLB, CFAP65, SMIM41, SPATA31H1, ANKRD42-DT, DUSP13B, CFAP97D2, PEAK3, IQCN, TAFA3, SLURP2, LBHD2, SELL, CSAG3, SYT15, ANXA10, CYP2F1, NKX2-5, CFHR4, SIX3, HLF,
AGTR1, LY86, CFAP74, CATSPER1, C10orf67, WDR93, ASZ1, MS4A13, S100G, CCR3, SLC9A3, TPTE, SCRT1, TMEM235, LURAP1L, SLC17A8, MAP3K19, SCML4, SLC6A20, NANOGNB, PLCD4, RGS8, SEL1L2, RNF112, LY6G6D,
AKR1B10, PSG4, CAPSL, APOD, POU4F1, GOLGA6B, GOLGA6D, CALHM2, CTXN2, SLCO2B1, VN1R1, ZCCHC12, CHI3L1, ISL1, ISL2, GPR61, VWA3B, SERPINA6, RSPH10B, CTSS, PAGE4, CTSE, CIDEC, ZMYND10, RNASE6,
TGM7, LMX1A, SSX3, CDCP2, OR52I2, CEACAM21, SLC17A6, NNMT, BOD1L2, PASD1, APOA5, ISLR2, AREG, RIIAD1, CCDC177, KCNH3, HSPB9, CHRM1, POTEF, TMIGD2, AGR2, MLC1, DMTN, AQP1, KCNA2,
FOSB, CNR2, EMILIN2, RNF25, QSER1, SECISBP2L, RPUSD4, MCM3, SEC24B, PAH, MAPK10, PLEKHG5, PINX1, BTBD8, NAAA, AAGAB, SNRPD2, COL6A3, STRA6, ZNF492, YJU2, ZCCHC9, NCAM1, USP9X, AXIN1,
RPAIN, FIBIN, ILRUN, PHLDA1, ST6GAL1, COL11A2, CCNP, GDPD5, ZNF491, MYOT, INKA2, ASAH2, TENT5D, LYG1, VSIG1, SLC16A14, S100A16, CDK2, KIF1B, CTNNBIP1, PPP2R3B, ZNF513, PIGL, PDXP, GRM8,
TOM1L1, COPS7A, HPS1, HGSNAT, PUS10, MEIS3, NDUFB1, YPEL2, ADGRE2, PPM1L

Decreased expression (99):
CCDC194 BMP8A ASB14 MUSK SLC10A6 SNAI2 FXYD3 GRAP2 PNMT CSPG4 TTBK1 TRPC6 HEATR9 MPIG6B ALX3 LMNTD1 ZNF441 OVOL1 LECT2 AGA-DT SMPDL3A PIGZ LOX SOWAHD ETNPPL
LYL1 CFAP47 APOBEC3H PFN4 PCDHGA1 CPXM1 BMF ITPRID2 MDH2 CELSR3 DLGAP5 GAB1 ELOA YWHAB RNF44 PPP1R9B C3orf18 CLSTN1 ENPP1 PTP4A2 ID3 ZDHHC13 HYPK TRIM73 MRPS5
MCOLN3 SLITRK3 PACRGL TBC1D7-LOC100130357 RAPGEF2 GALNTL6 ATP7B DACT3 NPIPB15 CPNE5 ACSL6 ICAM5 MMRN2 SLC11A2 MDC1 CILK1 ABRAXAS2 GDPD2 ZBTB7B PTGR3 KDSR SLC25A5 ZNF763 CERS5 EFEMP2
ZNF879 HEATR1 ITIH4 SNPH SDS MYADM EBF4 PORCN WDR43 CCNF SMG5 EFCAB5 SULT2B1 TXNDC17 JUP ADGRD1 PPDPF SUGT1 CACNA1A CTTN NEIL3 LRRC3B ZNF384 RNF111
